Silenced gene: DSP
Species: Homo sapiens
Database: CM4AI KOLF21J CRISPRi Gene Perturbation Atlas, Harmonizome

Up-regulated genes (212):
GP5, ARR3, MPHOSPH8, MBNL3, GSTT4, ABCA10, G6PC1, LRCOL1, GNGT2, OR52P1, APBB1IP, SLC2A5, GIGYF2, UCP1, VCX3B, PLA2G4D, ASIC4, RASSF10, MEPE, NLRP6, SLC17A8, MTRES1, FGF4, PLB1, NRROS,
ISYNA1, P2RX6, VTCN1, EVI2A, SPAG8, MC5R, RPS6KA1, HAPLN2, ICAM2, KCNJ15, HGD, C1orf105, RGS8, PRB4, HMX1, LRRC23, GTSF1, EMX2, FGR, OR10A2, RPP14, TXLNA, IRF5, PADI6, AMER3,
HECTD2, PCDHB6, CFB, SLC26A2, EQTN, CYP2C19, RGSL1, SHPRH, CACNA1I, ISL2, SLC5A7, KLRC2, CPO, PTGES2, MEIS2, LYPD5, TMED1, GPR146, CLCA2, ATG4A, DDX10, TRPC5OS, ERVFRD-1, CA5A, COXFA4L2,
ADH1B, SDR42E2, RSAD2, KLHL6, MSMB, MYORG, MUCL1, NR2F2, C2CD4A, TYR, JAML, PXMP4, ADGRA1, RIPK3, CD8A, CCN3, KLF1, SLK, TNFSF10, MYBPC3, CCR4, RIIAD1, CCDC198, WDR90, BRPF3,
PCDHAC2, OR9H1, ZAP70, LOC107986837, LOC124906010, TRIM7, OLIG3, CD28, EIF2AK3, TAS2R43, CHIT1, TUSC3, NPAP1, TIMD4, SLC12A3, VCAM1, EFCC1, KDM3B, LORICRIN, SLC15A4, CHCHD3, IRGM, HARBI1, OSR2, EPO,
CCNA1, DNAAF6, SLC25A45, ADGRG7, CHST5, CXCR5, NOAZFP, DAGLA, LY96, EZHIP, WT1, SMIM42, CDHR5, ADAT1, ART1, POF1B, TACSTD2, CHST7, GPR26, LRTM3, WDR36, DAND5, GPR85, CHRM4, AWAT1,
MUC5B, LYZL1, BPIFB4, ELAVL4, REELD1, TNFRSF14, SNAP47, MTTP, CELA2B, FAM81B, SMIM35, NTN5, IFNL1, GPR55, SERPINB11, ISM2, ZNF484, CAPS, ASCL2, MYF6, TMSB4X, HTR4, PHF6, UBQLNL, DLL4,
MEIS1, CD80, TBX20, SYT15B, EAF2, EFCAB12, FUT2, FOLR1, UPF2, CSAG1, POU2F3, S100A14, PAX8, LRG1, ZNF831, ARL16, SOX1, TM4SF19, TRPM5, SPX, ALG10B, PSCA, GC, TMEM47, GATA6,
NEU4, PLEKHA3, LIPH, LMNTD1, CCR6, DENND3, SMIM22, ADAMTSL1, OR1B1, ADGB, HKDC1, CAPN14
